Gene list: Genes Down-Regulated In HDACi-9b Treated PBMCs From Friedreich Ataxia Carriers Vs Controls GSE30933
Species: Homo sapiens
Database: Enrichr library HDSigDB Human 2021
Study: GSE30933
Set type: gene signatures collected for Huntington's disease research
Resource: https://www.hdinhd.org/

Genes (665):
ST6GALNAC6, RRM2, SFPQ, YARS1, UHRF1, SAPCD2, SDR16C5, METTL16, SMC4, ABCB10, ACKR5, PTMA, RNF145, CEACAM5, ZNF507, ATP2C1, GPN1, GNPNAT1, TRIP13, THRAP3, E2F1, DYRK1A, FHL2, MTCH2, CENPM,
ASPM, ANLN, PSMB9, ITPR1, METTL5, CCNE1, TMEM121, PDHX, SLC39A14, CLNS1A, RAB29, ST6GALNAC4, MAPK6, LYRM4, RDH10, TIMM17A, DCUN1D5, SENP6, BAZ1A, BLOC1S5, ZNF106, TTC27, MAP4, PKMYT1, DAZAP2,
GATAD2B, SREBF2, PSG3, STRAP, RPL27A, DYNC2I2, UGGT1, SSRP1, EPC1, PBK, TENT5C, TNFRSF10D, ETFA, H4C1, HSP90AB3P, DCK, KHDRBS1, MCM7, AMY1B, CEP135, NDFIP2, GZMB, ZZZ3, TIMD4, STMN1,
DLST, SYT3, SLK, GINS2, JCHAIN, PARPBP, RPL34, NDUFB5, TOP2A, NCAPG, CCAR2, EIF4EBP2, ASXL2, NOP16, SLC7A1, NIP7, DPP3, H4C13, DYNLT2B, ZNF24, STIM2, USP13, EPM2A, SMARCC1, MYCBP2,
H4C2, ATAD2, NFIX, CMC2, MMADHC, ZMYM2, TMEM106C, CUL5, RGS1, ITCH, ORC1, PRIM1, RFC5, TRIM69, MAT2B, TGIF2, NFKBIA, KIF14, TOMM20, ERCC6L, ASF1B, UBE2D3, PPP1CC, KIF23, ACAT2,
STN1, CYP20A1, RAPGEF6, GLO1, STAT1, DUSP14, AMY1C, NOL7, LYSMD2, RECQL, CCNE2, EBNA1BP2, LPIN1, TPR, CCNA2, IKZF5, CTPS1, DIAPH1, RNF141, RELB, CHEK1, FEN1, VBP1, CCDC120, PIM1,
EIF4A2, STIP1, DNAJC9, ABCE1, DUSP4, SLAMF1, ASB1, ZNF367, POLE3, GEMIN2, PSAT1, PDCD4, FKBP11, UQCRHL, NOB1, CD38, MSL3, UQCRH, ALKBH3, PLD6, IL2RA, H4C11, SERBP1, HSP90AB1, BCL11A,
BBX, DTL, RSBN1, PATJ, CFAP47, UBE2K, TNFRSF10C, FASTKD5, CWC25, NABP2, GINS3, RORA, TIPIN, SYNE2, LEMD3, PTTG2, RBM39, LTBP2, NUFIP2, BUB1B, RRM1, COQ10B, DDX47, BIRC6, GRAMD1C,
AMY1A, CDCA2, SLC25A36, RPAP2, H4C14, SPINDOC, MFF, TCAF2, SREBF1, NAE1, TROAP, SEPTIN7, PAIP2, CHAF1B, GPX7, UCHL5, PLK1, HBB, HSPA9, HYAL3, STAG2, CDCA8, CCDC71, PUS7, CENPE,
AGGF1, H2AZ1, DTNBP1, CR2, RPP40, NPSR1, IPCEF1, FBLN7, PGAP1, INO80D, SLC35F2, YWHAQ, CASD1, SNURF, IL12RB2, IL5, RPUSD4, CDCA5, GTF2F1, DDX10, VCAM1, RPLP1, TRIM37, ARL6IP1, CGGBP1,
UBE2C, WDR12, TAP2, SRSF2, AMY2B, HOXB4, E2F5, SKA3, TTK, CEACAM7, EXOSC3, UPK1B, ETFDH, FBXO2, BRD4, NEIL3, CENPF, PSMA3, UBE2T, CPNE3, CENPN, H4C5, STRBP, SFXN2, WEE1,
PSG6, ENPP4, KIF2C, SYS1, RNF144A, MYCN, MSH6, DCTPP1, CEP350, LYPLA1, CNN3, TNFRSF10B, INSL3, CD28, TMED2, TNFRSF10A, PRC1, VMA21, PLK4, SERPINE2, INTS6, CDK1, TARS1, PSME1, DYNLT5,
MAGEE2, PTK2, IL2RB, PSG4, AURKB, UQCR10, NFKBIZ, TRAM1, FOXM1, LEF1, GNE, AIP, ZNF346, SGPP1, SEC62, NCAPD3, SCAF4, PCNP, UBE2G1, CCND2, MRTO4, CEACAM6, PSMA2, FAM171A1, PTTG1,
PRG4, FHIP2A, PHF21A, COMMD3-BMI1, NME1-NME2, ERH, UBE2J1, HDGFL3, GFPT1, PHF20, ITK, NUSAP1, NUP205, EIF3I, HSPA8, PRDM14, DDX21, CCL25, MRPL1, PUM3, CENPA, CHRNB2, TFRC, PIGW, PFN1,
TSPAN15, ZNF800, PSMB3, GPR171, H4C15, DLGAP5, CNOT1, NEK1, SUPT6H, MYO1B, RRP15, ARHGAP12, BUB1, CLIC6, CDT1, TK1, OTUD4, H4C3, RMND5A, ETS1, FIP1L1, NT5DC1, TAF5L, MRPL11, FBXO7,
DENND5B, SNRK, E2F7, POLR2C, DENR, MFSD6, GBP2, SMC2, PI4K2B, DUSP12, RAB2B, MFHAS1, SYNCRIP, MTHFD1, RNASEH1, RAB10, LCN12, PPA1, TTC19, ARMCX2, EFHB, MTMR1, MCM4, LTV1, CDK12,
CERK, KIF15, PSG9, CAV3, LAPTM4B, SRPK1, MYB, MTHFD1L, TIMELESS, MED27, POLR2B, MARCHF7, AMY2A, PSMA4, LDHA, HJURP, DCUN1D1, DPM1, EXOSC6, TFAM, DEK, SLC1A5, BZW2, LIF, POC1A,
HSP90AA4P, KIF20A, MPC2, PGM1, COMMD8, PMS2, CDC25A, H4C8, FEZ1, RIMS4, ASCC3, MRPL3, SLBP, ATP6V0A2, SDE2, SPATA13, FRMD6, SPON2, NUP155, ANK3, RASSF2, GYPC, SDAD1, TBX4, SUZ12,
HASPIN, RCL1, URI1, KRT10, ACOT7, TRIM44, XPO1, NETO2, H2AX, OPRD1, HSP90AA1, GNAS, MCM2, HPDL, TMEM200A, IFT38, CCNI, MYBL2, PDCD5, LMBRD2, C1QBP, EXO1, GBP1, MRPS17, ZNHIT3,
DOCK10, GTPBP4, IARS1, RPS7, DDIAS, LTA, MELK, TAF15, IL38, LMBRD1, TMEM237, H4C12, GGNBP2, SGO1, PSG1, SLC27A2, HBD, NME2, CCNH, IL17RB, CDK6, MCM10, MRPS10, ARIH1, GALR2,
FZD3, SMG1, HSPA14, NOLC1, SZRD1, KIF2A, MARCHF3, EPG5, PSMD6, TMX2, VDAC2, PYCR1, H4C9, PDCD2L, CCT8, ARID5B, CDC123, SRF, POLR2D, UNG, KCTD20, RIOX1, RNF216, RASSF8, TFB2M,
MEOX1, PCLAF, GZMH, CSNK1G3, PSMD11, EEF1E1, HMMR, CTNNAL1, POGLUT3, PRICKLE1, NDC1, RRS1, POLQ, TSPYL6, OXCT1, CD3E, TAOK1, LDLR, MATR3, TEDC2, OCIAD2, TYMS, CCT4, MRPL32, MKS1,
ADO, CFL2, TSPAN5, RRAGA, NCK2, RAD54L, CHD8, CEP55, H4C6, MRPL13, POLE2, FASTKD3, KIF11, MED4, PDCD10, NAP1L1, CCNB2, TCAF2C, SUB1, SKA1, PSG7, NOP58, SLC5A3, SPTAN1, WDFY1,
ACTR6, DTX1, LRBA, TWNK, PAICS, BMI1, SOCS3, MRPS33, SUV39H2, RPS6KB1, AUNIP, TAPBP, TNPO1, MAD2L1, ZNF22, PSG8, NME2P1, BRCA1, PCF11, PPIF, TSPYL1, STIL, TP53, CDC45, RPS6KA3,
CDC20, GBP3, BCCIP, PSIP1, ELP2, TRNT1, CDCA7, POU2AF1, UBR7, ATP5F1B, E2F8, RBM15, VEZF1, NBN, EIF3J, ETF1, CKAP2L, ST8SIA1, SPC25, PARP9, GBP5, GFI1, TRRAP, PTTG3P, RUVBL1,
H4C16, CD44, DSCC1, SLC7A5, VCP, PSMB2, LSM5, ZNF644, RAB3GAP1, FBXO5, F5, MAL, PPP4R3B, CDKN3, ZWINT, RCC1, S100A5, ABT1, H4C4, SNRPN, CAPZA1, HSPH1, CCDC59, HNRNPR, SDHA,
SMC3, EIF4G2, GORAB, OIP5, BRIX1, MED12, ARAP2, SFXN1, MAPK1, MTRR, MYH10, CEACAM1, FRMD3, TPX2, CDCA3
